Organism: Homo sapiens
Source: Enrichr library LINCS L1000 Chem Pert Consensus Sigs
Set type: genes differentially expressed after treatment with a drug or compound
Resource: https://maayanlab.cloud/sigcom-lincs/#/Download

Up-regulated or higher (246):
ACOT9, ACTC1, ACTN1, ACTN4, ACTR3, ADORA2B, AGO2, AHNAK, AHNAK2, AIM2, ALCAM, ANKRD27, ANXA1, ANXA3, AREG, ARG2, ARHGEF2, ASAP2, ATF3, AURKA, AXL, BAG3, BDNF, BICD2, CAPG,
CAPN2, CAST, CAV1, CAV2, CAVIN1, CCN1, CCN2, CD44, CD55, CD9, CDA, CDC20, CDC34, CENPE, CLTB, CNN3, COCH, CORO1C, COTL1, CRCT1, CSGALNACT2, CSRP2, CST1, CTSB, CTSZ,
CXCL1, CXCL3, DAAM1, DDX10, DDX21, DDX39A, DENND5A, DKK1, DLC1, DNAJC6, DSG3, DUSP3, DUSP7, EIF5, ELK3, ELOVL1, EMP1, EMP3, ENC1, ENTPD4, EOGT, EPHA2, EREG, ETS1, EZR,
F3, FERMT2, FHL2, FILIP1L, FLNA, FOSL1, FOXD1, FSTL1, GABPB1, GADD45A, GAL, GATAD2A, GLIPR1, GPRC5A, GRB10, GSPT1, HACD1, HBEGF, HMGCS1, HOMER2, HSPB8, IER3, IFRD1, IL11, ILK,
INHBB, IRAK1, IRF8, ISG20, ITGA3, ITGA5, ITGA6, ITGB4, JMJD6, JPT1, JUN, KANK1, KIF14, KIF5B, KLC1, KLF6, KLF7, KLK10, KPNA2, KPNA4, KRT14, KRT15, KRT16, KRT17, KRT23,
KRT5, KRT6A, KRT6B, KRT81, LAMB3, LAMC2, LDLR, LHFPL2, LIMS1, LIPG, LMO4, LRRC59, LRRFIP1, MAFF, MAFG, MAP7D1, MAST2, MFSD12, MGLL, MICAL1, MICAL2, MICALL1, MMP9, MSN, MT1E,
MT1F, MT1G, MT1H, MT1HL1, MT1M, MT1X, MT2A, MYBL1, MYH9, MYO1E, MYO5A, NAA15, NMU, NT5E, NUP58, OGFRL1, OSBPL3, OXTR, P2RX5, PALLD, PDGFC, PEA15, PFKFB3, PFKP, PHLDA1,
PHLDA2, PICALM, PIEZO1, PLAUR, PLK1, PLK2, PMEPA1, PODXL, PPP1R13L, PPP1R15A, PPP2CB, PTPN11, PTX3, PVR, RAP2B, RELB, RHOB, RIPK2, RND3, RTCA, RTN4, S100A10, S100A2, SACS, SAMD4A,
SAP30BP, SATB2, SCGB2A2, SDC2, SEC62, SERPINB2, SERPINB5, SERPINB7, SFN, SFRP1, SLC39A8, SLC6A14, SLC7A1, SLC7A11, SLC7A5, SLC9D1, SMTN, SMURF2, SOX9, SPHK1, SPRR1B, TBC1D1, TCL1A, TFF1, TGFA,
TGFBI, TMEM158, TNC, TNFRSF12A, TP53BP2, TPM1, TPM4, TRIM29, TUBB2A, TUBB6, TXNRD1, UBE2S, UPP1, UTP14A, VCL, VEGFA, WSB2, YWHAH, ZBED2, ZNF185, ZYX

Down-regulated or lower (246):
PCNA, CDC25B, BDH2, PLAAT4, ABCB6, UCHL1, DTL, PPIC, ALDH5A1, GSTA4, MX1, ECHDC2, TFPI2, SMARCD3, DUSP2, PBLD, MAP2K6, WFDC2, S100A8, SPON1, NREP, NIT2, BEX3, OBSL1, LUM,
PCMTD2, PSMB8, HOXD1, TMEM14A, ALDH3A1, THYN1, AKR1C3, SPINK1, ASS1, KDM5D, CHN2, HELLS, RPS4Y1, PFDN5, UBE2C, TRIM22, GATM, CYP1B1, RTP4, ADIRF, HLA-B, AHCY, ALDH1A1, RXRA, SKP2,
AKR7A3, COL1A2, MAF, ZSCAN18, AKR1C2, THBS2, PRDX6, SRGN, ALDH6A1, ANXA4, ATP2A3, EPB41L1, ADD3, DHFR, EPHX1, HBB, ITM2A, EAPP, NISCH, ZBTB20, MCM3, MGP, RASGRP1, UBA7, PCYOX1L,
LACTB2, PDE1A, PTGIS, OAS2, RAD9A, COQ8A, SHMT1, LIG1, TST, LPCAT1, BTBD3, MCM5, PTP4A3, C1QTNF3, ORAI3, ERAP1, IFITM1, ALDH4A1, NFS1, CTSO, SLC4A4, C1S, RAD51AP1, ECM2, TSPAN6,
DDX60, ERGIC3, P4HTM, TPD52L1, IDH1, MDH1, DAPK1, MARCKSL1, HSD17B2, SCAND1, ISYNA1, CTSK, CPA3, MAT2B, MSH6, TSPAN8, CRYL1, BEX4, OXA1L, IFI6, RARRES2, TMEM97, CFH, HILPDA, MPC2,
CP, CADPS2, BACE2, HPGD, RIDA, CIRBP, IL1R1, RNF128, GPX2, ALOX5, APOM, FGA, SLC16A4, SELENBP1, ARMCX6, ALDH3A2, WNT5A, RGL1, FIS1, IFIT1, FGB, PPP1R3C, PDGFD, ZWINT, DNAJC12,
ZNF586, SUOX, COL5A2, FGG, IFI44, FBLN1, GSPT2, AKR1B10, UCP2, AKR7A2, B4GALT5, CDK1, BGN, ELF3, AMACR, SPATA20, TYMS, GNPDA1, CD200, COL3A1, CFI, NME5, BBS1, ID2, C4BPA,
STAT1, SLC2A10, PDCD4, PCLAF, UNG, ASPN, EIF1AY, AR, C1R, DCN, LANCL1, LY6E, CYB5A, DLD, CFB, MYLIP, GINS1, HOXA5, MDK, CHEK2, LGALS3BP, IFITM2, FGFR3, MYH10, KCNJ15,
MXRA5, SALL2, IFI44L, BET1, TESC, HLA-F, EGFL6, CLU, SLC37A4, GSTA1, CHI3L1, TOP2A, MAOB, IGFBP2, KCNJ2, C1RL, PPA2, PEX11B, TOMM70, SELENOP, MX2, ATP5MC2, CROT, NQO1, AKR1C1,
PSMB9, CD99, MAGED1, HADH, ITGBL1, COMP, TFDP2, UGT2A3, UBE2A, ACTA2, OAS1, B4GAT1, MCM6, CYP4F3, SFRP4, MCM2, ADH5, VCAM1, ADH1C, NRCAM, HP

Set: Vincristine
